# multiple myeloma DOID-9538 human GSE6691 sample 787

Organism: Homo sapiens
Source: Enrichr library Disease Perturbations from GEO
Set type: genes differentially expressed in disease samples or models against controls
Resource: http://www.ncbi.nlm.nih.gov/geo/

Up-regulated or higher (454):
AASDHPPT, ABI1, ACAT1, ADIPOR1, ADM, AGA, AHCY, ALAS1, ALG8, ALG9, AMZ2, ANKHD1, ANXA5, AP2M1, AP3S1, AP5M1, APEX1, ARF1, ARPC1A, ATF1, ATF3, ATIC, ATP1B1, ATP5F1D, ATP5MJ,
ATP5PB, ATP6V0B, ATP6V1H, B4GALT3, BABAM1, BEX3, BEX4, BSCL2, BST2, BTBD3, BTF3, BUD23, C11orf58, C1D, C1QBP, C21orf91, C6orf62, CADM1, CADPS2, CAMLG, CANX, CAPRIN1, CAPZA2, CBX3, CCDC47,
CCDC91, CCL3, CCNB1IP1, CCND1, CCNG1, CCPG1, CCT3, CCT6A, CD1D, CD2AP, CD48, CD53, CDC37L1, CDK7, CETN3, CFAP298, CHMP5, CIRBP, CITED2, CLNS1A, CNIH1, CNIH4, COPS2, COPS5, COPZ1,
COQ2, COX17, COX6B1, COX7C, COX8A, COXFA4, CPVL, CREG1, CSDE1, CSNK1G3, CTBP1, CTR9, CTSF, CTSO, CTSS, CYC1, CYFIP1, DAD1, DAP, DAP3, DBI, DCTD, DDRGK1, DDX39B, DDX41,
DDX50, DECR1, DEFA3, DEPTOR, DKK1, DNAJB1, DPAGT1, DPF2, DPP8, DPYD, DSTN, DUSP2, DUSP5, DUSP6, EAPP, ECI1, ECI2, EDNRB, EID1, EIF1B, EIF3D, EIF3E, EIF3G, EIF3H, EMC7,
ERAP2, ESD, ETF1, EVI2A, EVI2B, FAM13A, FAM13B, FAM168B, FAM50A, FBL, FIS1, FNBP4, FOS, FOSB, FRZB, FTH1, FXR1, GALNT12, GALNT2, GAPDH, GARS1, GAS2, GGCT, GGH, GHITM,
GNB2, GOLPH3, GOLT1B, GPI, GPX7, GYG1, H1-2, H2AC19, H2AC6, H2BC12L, H2BC21, H2BC5, HARS1, HAT1, HCLS1, HDAC1, HEBP1, HERC5, HEXB, HIGD2A, HLA-DOB, HNRNPA2B1, HNRNPAB, HNRNPC, HNRNPH2,
HNRNPH3, HNRNPK, HNRNPR, HPRT1, HSD17B11, HSD17B4, HSP90AB1, HSPA8, HSPA9, HSPD1, ID2, IDH3A, IFI35, IFI6, IFITM1, IFITM2, ILF2, ILF3, IMPDH2, INTS13, IPO7, IQGAP2, IRF1, ISG15, ITGB3BP,
JAK1, KEAP1, KIT, KLF11, KLF13, KYAT3, LAMC1, LAMP2, LAMP3, LAMP5, LAPTM4B, LCMT1, LEPROT, LINC00623, LRPPRC, LSM2, LSM7, LSR, LTBP3, LUC7L2, LYPLA1, LYRM1, MAGEA3, MAGEA6, MAGEC1,
MAGOH, MAP2K1, MAP4K3, MC4R, MED17, MED28, MFSD1, MIF, MIOS, MIR21, MKRN1, MORC3, MORF4, MOXD1, MRFAP1L1, MRPL15, MRPL17, MRPL34, MRPS2, MSL1, MX1, MXI1, MYC, MYDGF, MYG1,
NDNF, NDUFA13, NDUFA8, NDUFB5, NEAT1, NEU1, NFIL3, NGRN, NHP2, NIPSNAP2, NIT2, NLGN4X, NME1, NPM1, NSA2, NT5DC2, NUP153, OLA1, P4HA1, P4HB, PAICS, PAM, PCNP, PCYOX1, PDGFC,
PEX2, PFKM, PFN1, PGD, PIGG, PIGK, PIGP, PJA2, PLSCR1, PMVK, PNP, POLE3, PPP1CA, PPP1CC, PPP1R15A, PPP2CA, PPP2R3C, PPP2R5E, PPP3CA, PPP6C, PPT1, PRELID3B, PRKD2, PRMT5, PRPF3,
PRPS2, PSENEN, PSMA1, PSMA4, PSMB10, PSMB5, PSMB7, PSMB8, PSMC3, PSMG2, PTDSS1, PTENP1, PTP4A1, PTPMT1, QTRT1, RAB21, RAB4A, RAB6C, RAB8A, RABGGTB, RAN, RANBP6, RBM22, RBM3, RBM4,
RBMS1, RBMX, RCN2, RDH14, RELN, RGS13, RHOB, RNASET2, RNF11, RNF38, RNF7, RPF1, RPL13AP6, RPL35, RPL36, RPL8, RRAGD, RSL24D1, RTN3, SCP2, SCRN1, SEC11A, SEC61G, SELENOP, SELENOT,
SEPTIN10, SERINC1, SET, SFPQ, SH3BGRL, SH3YL1, SHOC2, SLC20A1, SLC25A46, SLC25A5, SLIRP, SMAD7, SNHG17, SNHG32, SNRPB, SNRPE, SNURF, SOD1, SP3, SRP9, SRSF9, SSBP1, SSR3, ST3GAL6, STAP1,
STOM, SUCLG2, SYT1, TAF7, TBCA, TBCB, TCEAL4, TCERG1, TFB2M, THG1L, THOC7, THYN1, TIMM13, TIMM9, TIPARP, TKT, TM2D3, TMEM106B, TMEM123, TMEM126B, TMEM14A, TMEM14B, TMEM230, TMEM248, TMEM267,
TMEM33, TMEM38B, TMEM45A, TMEM50B, TMX1, TMX2, TNFAIP8, TOB1, TOMM20, TRAPPC4, TRIAP1, TRMT112, TSNAX, TSPAN13, TSPAN3, TSPAN7, TTC19, TUBB, TVP23B, TXNL1, UBAC1, UBE2E1, UBE2M, UBE4A, UBQLN2,
UBR7, UCKL1, UGP2, UGT2B17, UQCRC1, UQCRC2, UQCRFS1, UQCRH, UXT, VAMP7, VAMP8, VBP1, VDAC2, VPS26A, VPS51, VRK1, WDR37, WIPI1, YBX1, YRDC, YTHDF2, ZBED5, ZCCHC8, ZDHHC4, ZFAND1,
ZMPSTE24, ZNF146, ZNHIT3, ZNRD2

Down-regulated or lower (146):
A1CF, ALS2CL, ANKRD11, ANKRD36, AOC1, APOBEC3B, BASP1, BIRC3, BLM, BLOC1S5, CD2, CD27, CD74, CDX1, CNR2, CSF2RB, CTNNA3, CTSH, CYAT1, DAPP1, DENND1C, DHRS3, DHRS9, DHX32, DIP2A,
DNAJA4, EAF2, ERN2, EXD2, FAM30A, FBXW12, FIG4, FKSG49, FNBP1, FOLR1, FSCN3, GLDC, GNB3, GTF2H3, GTF3A, GUSBP11, H4C3, HAUS2, HERPUD1, HLA-DMA, HLA-DPA1, HMBOX1, HOXC8, HSP90B1, HSPB6,
IGHA1, IGHA2, IGHG2, IGHG3, IGHG4, IGHM, IGHV3-48, IGHV4-31, IGHV4-59, IGK, IGKC, IGKV1-5, IGKV1OR2-108, IGKV4-1, IGL, IGLC7, IGLJ3, IGLL3P, IGLV1-40, IGLV1-44, IGLV2-11, IGLV2-23, IGLV4-60, IGLV@, IL10RA,
ISCU, KCNS1, KIAA0894, KIR2DL5A, KLF4, KRT5, LOC100133862, LOC100294341, LOC100510678, LOC652493, LRRC61, LYPD3, MAP3K19, MAST1, MLIP, MRPL28, MYO1C, MZB1, NNAT, NOD1, NOTCH2NLA, NUAK2, OPHN1, OVGP1, PARM1,
PDE4C, PIGR, PKD1P1, PLAC4, PLCG2, PLEKHF1, PLEKHO1, PLTP, POLR1B, POU2AF1, PRINS, PRPH, PRR11, PUS7L, RASGRP1, RASGRP3, RGCC, RORA, SAT1, SCD5, SEMA6C, SLC17A9, SSR4, SSX2, SYN1,
TAC3, TAOK1, TCF7, TIMP1, TMSB4X, TOR3A, TPT1, TRIM25, UBB, UBC, UBQLN4, USP6, VPREB3, VPS52, XBP1, XIST, XRCC2, YPEL5, ZNF160, ZNF611, ZNF721

Study: GSE6691
